Organism: Mus musculus
Source: Enrichr library Gene Perturbations from GEO
Set type: genes differentially expressed after knockdown, knockout, mutation or overexpression of the named gene
Resource: http://www.ncbi.nlm.nih.gov/geo/

Up-regulated or higher (283):
Hnrnpf, Hspa1a, Tmbim6, Cyb5a, Rpl8, Clp1, Clpx, Gsta1, H2-L, Cyp2b9, Ctss, Hadh, Gm8225, Tkt, Slc35d1, Rpl10, Slc25a5, Rpl6, Gsta3, Tra2b, Cdc42, Tuba1b, Actg1, Rack1, Kpna2,
Irgm1, Pex19, Keg1, Asgr1, Slc22a23, Rdh9, Gstm1, Ugdh, Hnrnpd, Snrk, Haus4, Aldh3a2, Cyp3a11, Hsd11b1, Gpd2, Jund, Nr1i3, Rps6-ps4, Tuba1c, Hsd3b7, Hacd3, Acsl5, Hspa1b, Ndufa3, Plin2,
Me1, Eif4a2, Hsd17b7, Mmadhc, Psma7, Gbp6, Dusp6, Acad11, Acss2, Cyp2c38, Lpcat3, Ltv1, Psma5, Eif4a1, Inhbe, Rps6-ps2, Sumo2, Kat2b, Gstz1, Angptl8, Tgtp1, Pon1, Acadm, Gnl3, Acot12,
Hsd17b11, Fdps, Pcna, Ets2, Rpl12, Cox4i1, Rbm3, Ccni, Eef2, Zfand6, Dock6, Hmgcs1, Atf4, G3bp2, Rdh11, Prune1, Rpl7, Tm7sf2, Npm1, Actb, Tfg, Dpyd, Rps16-ps2, Gc, Retsat,
Dcn, Rps8, Psma2, Rpl11, Saraf, Apof, Hadha, Raet1a, Slco1b2, Fermt2, Plpp3, Hhex, Cyb5b, Slc35f5, Pdk4, Igtp, Jun, Itih3, Cyp2c54, Dipk2a, Dnajc8, Acat1, Sqstm1, Fth1, Gbp7,
Amy1, Gck, Sigmar1, Casp8, Psmb9, Stat1, Serinc1, Slc25a3, Fcgr2b, Xbp1, Lsm12, Dstn, Rps3, Id2, Stk38, G0s2, Pcbd1, Eef1a1, Cyp2d9, Iigp1, Ifi47, Tomm20, Nudt7, Dld, Cep20,
Calm2, Acox1, Etfa, H2-Aa, Acadvl, Hprt1, Irgm2, Sdhd, Acsl1, H3f3b, Adrm1, Tedc1, C1qbp, Tuba4a, Psmb10, Ttc36, Gm5805, Nsdhl, Ubc, Rpl7a, Ctse, Rpl9, Hp, Hacl1, Rpl17-ps10,
Dnajb9, Vdac2, Rgn, Cldn2, Nr0b2, Ppp2r1a, Ces1d, Itih2, Rps7, Dhrs4, Irf1, Idi1, Slc40a1, Clint1, Psma4, Mpc1, Etfdh, Acot3, E430024C06RIK, Inmt, Zfp36l1, Rab9, Psme2, Serpinc1, Acot2,
Vamp8, Inhca, Hnf4a, Igf1, Decr2, Rab18, Rps23, AW112010, Aacs, Tdp2, Cyp2e1, Atp5mc3, Akirin1, Dazap2, Atp11c, Srebf1, Entpd5, Shmt1, Aldh6a1, Pnpla8, Rps14, Ech1, Osgin1, Cpox, Ldlr,
Rps5, Ephx1, Gpam, Oaz1-ps, Ctnnb1, Rpl3, Rpl4, Laptm4a, Uqcrfs1, Echs1, Id3, Hmgcl, Mid1ip1, Hadhb, Lgals9, Scd1, Abcg2, Tubb2a, Dnajb1, B2m, Ca3, Rps2, Alas1, Gdf15, Ddx5,
Pgm2, Hnrnpk, Rtn4, BC023105, Pex16, Naca, Atp5f1a, Rps3a1, Nfe2l2, Fga, Rpl14-ps1, Rpl34, Tat, Dnajb4, Rpl37a, Rpl15, Idh1, Mia2, Gm4076, Aqp9, Msmo1, Ndfip1, Cd1d1, Sgk2, Cdc50b,
Slc25a10, Pex11a, Gjb2, Crot, Igsf5, Ccl9, Acot4, Sqle

Down-regulated or lower (317):
Eci1, Apoc3, Rps27rt, Lpin2, Sec61g, Ell2, Txnip, Serpina3n, Cps1, Paics, Fabp2, Erbb3, Apoc2, Hpd, Mst1, St3gal5, Cyp2f2, Agmat, MARC2, Acsm1, Rdh7, Cox7a2, Tmt1a2, Inca1, Fh1,
Hsp90b1, 1200015M12Rik, Cyp2a5, Mt2, Mup10, Cyp3a25, Skp1, Phyhd1, Pfkfb1, Edf1, Krt18, Cyp2c70, Aco2, Etfbkmt, Creld2, Cyp2b13, Stard10, Oaf, Sod1, Sec14l4, Ltbr, Sptan1, Rps11, Hgd, Sds,
Btg1, Mknk2, Manf, Kmo, Dcaf11, Clec4f, Krt23, Gm3579, Ttpa, Ndrg2, Ppargc1b, Agt, Mrpl30, Cmas, Gpcpd1, Sephs2, Mt1, Pigr, Tmt1a, F5, Tdo2, Tomm6, Calm1, Atp5mf, Mfge8,
Higd1c, Sfxn1, Atp5po, Taldo1, Dnmbp, Rnf145, Eif1, Cyp4f15, Mat1a, Crp, Rpl22l1, Rplp1, Tmem176b, Ces3b, Ces2a, Mpc2, Anxa5, Grhpr, Gstm2, Abcb6, Slc25a15, Ugt2b1, Gne, Ndufv3, Ptma,
Mup3, Asgr2, Orm1, Myl6, Fah, Ces1e, Rpl13a, C4b, Mia3, Cyp8b1, Pnpla7, Ang, Cltc, Hsph1, Hbb-b1, Gm13363, Polr2k, Atp5f1e, Serpina3k, Fabp1, Aldh1a7, Abcb11, Pdia4, Atp5f1d, Cyp2a12,
Msrb1, Zfp871, Hao1, Rnase4, Vnn1, Cyp2b10, Gstk1, Apoa5, Sema4g, Slc38a4, Rps20, Ppara, Cebpa, Atp5pf, Hba-a1, Nherf1, Cyp4v3, Cebpb, Fabp5, Igfbp1, Ass1, Cyp3a13, Ndufs6, Pck1, Cth,
Plg, Csrp2, Gys2, H2bc4, Chchd10, Fgl1, Prdx1, Hsp90ab1, Hsp90aa1, Ndufa6, Vcp, Ces2c, Cp, Sdc4, Hspa5, Mlxipl, Dnase2a, Pah, Got1, Slc25a51, Slc15a4, Hspb1, Fbp1, GM19558, Gpr146,
Scpep1, S100a10, Sash1, Gpt2, Hps4, Cox5a, H2bc22, Cyp7a1, Cyp1a2, H4c3, Apoa2, H2-K1, Hnrnpa3, Serpinf2, Ndufc1, Slc29a1, Rps18, Mug1, Ahcy, Pam16, Spp2, Ahsa1, Rpl28, Cox6b2, Calu,
Slc25a47, Serf2, Klf9, Mcrip2, Hmgcs2, Furin, Tgm2, Agxt, Phaf1, Abcg5, Ca5a, Dgat2, Gnmt, C9, Aass, Prdx6, Trib3, Ctsd, N4bp2l1, Ddt, Pygl, Eva1a, Upp2, Reep6, Bst2,
Mdh2, Gclm, Tmt1b, Cald1, Malat1, Rplp2, Mup5, Sem1, H6pd, Iah1, Ftl1, Klf15, Hebp1, Mgll, Mmd, Rnpepl1, Ttc39c, Slc25a33, Retreg2, Slc8b1, Errfi1, Cdo1, Fads1, Calr, Igfbp4,
Ndufa2, Lhpp, Serpina3m, Mcfd2, Ubd, F9, Ppib, Ube2r2, F13b, Ifitm3, Fabp4, Klkb1, Apob, Lpl, Cfi, Ahsg, Sec14l2, Comt, Retreg1, Ptges3, C8a, Ndufs8, Herpud1, Slc37a4, Clu,
Abhd6, Mlec, Gabarapl1, 1810055G02Rik, BC089597, Dio1, Gm5526, Oat, Gm9790, Gch1, Tmem205, Cyp2j5, Dhx40, Gucd1, Gm6788, Rarres2, Ndufa12, Abhd1, Gm8203, Abcg8, Tlcd2, Pctp, Atp6v0d1, Erdr1x, Lims2,
Cct6a, Ptprd, Nat8f1, G6pc1, Pank1, Nme2, Slc38a3, Sult1a1, Por, Lpin1, GM3601, Egr1, Tmed5, Apom, Cyp2c29, Rnf128, Elovl2

Set: Pctp KO mouse GSE17666 sample 3015
Study: GSE17666
